Organism: Homo sapiens
Source: Enrichr library LINCS L1000 Chem Pert Consensus Sigs
Set type: genes differentially expressed after treatment with a drug or compound
Resource: https://maayanlab.cloud/sigcom-lincs/#/Download

Up-regulated or higher (244):
RRAGD, PSMB3, PLAT, SLC25A11, KAZN, FAR2, EIF1AY, EAPP, IGFBP5, CMC2, ERG28, JAG1, BAG3, HSPA8, DHFR, VCAN, EMP2, POF1B, GFAP, ZDHHC14, SPOCK1, SATB2, AMACR, GYG1, IGFBP2,
REXO2, RNASET2, DRC9, NOX1, IL17RB, MFHAS1, TGM2, ARHGEF3, CERS6, TLR4, EPHB2, DNAJC12, IFITM1, DKK3, RPS4Y1, RAB25, RORA, PTPRD, MS4A6A, LEFTY1, RMI1, IQGAP2, AOC1, SELENOP, NEBL,
ACAT2, SIAH2, LSR, LRP4, DCTPP1, WT1, MSMB, GLTP, LY6D, LMO4, PCSK1, ALDH3B2, CRIPT, PBX1, RNF167, PI3, ALDH1A2, F3, CEACAM5, ELP5, KLF4, APIP, RNF144A, ITK, SNRPB,
COLEC12, ZW10, MYO5C, HSPA2, ACKR1, SFRP4, PLA2G2A, HOPX, COMP, SPP1, PRUNE2, MUC5B, COBL, RAD23B, EIF5A, ZNF91, C1R, P4HA1, AKAP12, RPIA, MAFB, ASCL1, QKI, CXCL8, GINS2,
ZBTB38, TFF3, L1TD1, ST3GAL5, NRN1, PLSCR4, CAST, ZNF410, FKBP10, RSRC1, HBB, FAM216A, VSIG4, SRPRB, C2, CD99, ADAT1, CXCL1, IGFBP4, SPTSSA, CENPN, GALNT12, DMAC2L, MT3, FCGBP,
RBP1, GSTA4, KRT18, GFPT2, GTPBP8, CEACAM6, RAMP1, ARRB2, TFF1, NUTF2, AGTR1, ANXA5, AQP3, ACYP2, UST, SMCO4, LBH, PLBD1, WSB2, AK4, RARRES1, PLCB1, ENOPH1, CST3, TSPAN8,
SORBS3, SLC44A4, TSPAN1, ATP10B, BPHL, KRR1, GATA2, TRH, C1QTNF3, KLF2, FBLN5, POMZP3, MAPKAPK5, LEF1, TMOD1, CDH2, RBL2, PODXL, MDK, SERPINB6, MYL12A, TRIM14, GPX2, NAT1, BCHE,
PIP4K2B, BATF3, UNG, FAM171A1, MMP12, FCGR3B, NAMPT, CRY1, NPTX2, STIMATE, EIF2AK3, DNAJC6, MEIS1, HSPD1, EPCAM, CCDC47, MAX, TRIM36, TMEM38B, SLC27A2, APBA2, RFC2, SPRR2B, ENO2, CD300A,
SPINK4, GSTZ1, MORC4, CPB1, MS4A4A, TCEAL9, CPVL, MLF1, SERINC5, DACH1, GPM6A, BRCA1, CLEC11A, MCOLN1, SLC12A2, SEMA4D, TXNIP, TAGLN, PURA, LCN2, CXCL3, TCIM, QPCT, CRYL1, DNAJC7,
ANP32B, FERMT1, AGR2, CNIH3, CASP2, TNXB, USP7, CCT3, BAALC, S100P, ME1, C1S, CD9, FABP7, SORD, ITGAE, PDLIM2, CCL18, MMP3

Down-regulated or lower (243):
ADIRF, CA2, APBB2, SELENBP1, CEACAM1, PON3, SLPI, RHOH, DNM1L, GABRP, PGF, HPGD, RGCC, TENT4A, RFTN1, PPP1R13B, VEGFC, RBBP8, EPAS1, TACSTD2, NR5A2, TNFRSF12A, CRIP1, WASHC4, VTCN1,
METRN, OXA1L, CARD10, RCBTB2, SEZ6L2, ADAM28, CRYBG1, TM4SF4, TRIB1, LY96, CD200, CEP57, HOXD1, RND3, TCF7L1, OSBPL10, TIMP2, INHBB, TRIB3, CYP4B1, PDGFD, LAMA3, PLAU, KRT5, BANK1,
ID1, MS4A1, RCAN2, LAMB3, IGSF3, SLC30A1, CTSZ, KRT15, ABCA8, PLCG2, GOLGA8H, CRISP3, PEG10, LGALS2, CXCL11, BST2, ISG15, CXCL13, TBC1D9, TES, CELSR1, SST, SGK1, TMEM131, NRIP1,
ARMCX1, FOLR1, UGT2A3, AKR1C1, GPX4, SLC25A46, SPIB, HABP2, SLC20A1, PLK2, FST, NAV2, MCAM, FGA, GCG, STUB1, LY6E, GNG11, C4BPA, IER5, SUPV3L1, SLC6A15, STAT6, WSB1, PPL,
TMPRSS3, AVIL, PLXNB2, CXCL9, SH3BGRL, CSTA, MT1G, FGG, RAPGEF5, CD79A, ZNF395, PTPRC, PCK1, ORM1, PMM2, AKR1C3, CCN1, VAMP1, MEST, CDCA4, LSM5, DEPP1, STEAP1B, JCHAIN, CD40,
SCGB2A2, SCGB1D2, TIMP1, CLC, DGKA, CTSA, IFNAR1, IRS1, SCGB2A1, GSTA1, APOB, MARK1, KLK5, ARMCX2, SPAG9, PAX5, DKK1, EXT1, TRIM22, CYP27B1, MTRR, KYNU, SPINK1, MYO1B, IARS2,
RRS1, CRP, CXCL10, STK17A, FLRT3, RTN2, FADS3, SHC1, ASPH, ANPEP, STC2, KRT23, ARHGEF7, AMIGO2, TMEM131L, TGFB1, AGRN, MMP28, IER2, GRB7, GNAS, PYCARD, KRT14, CD93, CCNG2,
ST6GALNAC2, KCNJ15, ADM, RAB1A, DHDDS, TYMP, CRABP1, ADGRG6, FN1, CAVIN3, ORC1, KMO, OBSL1, GC, CCNL2, GGT1, SPRED2, PKP2, MET, DUSP11, HSD17B2, POU2AF1, PLCXD1, AKR1C2, RGS13,
SCPEP1, CA12, PLIN2, CHST15, IGLL1, ME2, GLA, APOH, CAV2, NVL, PDZK1, ALB, CTSD, S100A8, LAT2, LGALS1, KRT17, LGALS3BP, G0S2, SNAI2, SLC37A4, ADGRL2, SNX7, TFPI2, ARNT2,
SLC3A1, CHAC1, TFEC, SULT1C2, IGF2BP3, IFIT1, GALC, PLEKHA5, PLA2G4A, L1CAM, DDAH1, ENPP2, LTF, STAP1, COL16A1, IDO1, AREG, SWAP70

Gene list: Mepyramine
